Gene list: TIPARP
Species: Homo sapiens
Database: Harmonizome dataset CM4AI KOLF21J CRISPRi Gene Perturbation Atlas
Description: TCDD-inducible poly(ADP-ribose) polymerase. This gene encodes a member of the poly(ADP-ribose) polymerase superfamily. Studies of the mouse ortholog have shown that the encoded protein catalyzes histone poly(ADP-ribosyl)ation and may be involved in T-cell function. Alternative splicing results in multiple transcript variants. [provided by RefSeq, May 2010] (NCBI Entrez Gene Database, 25976)
Set type: gene perturbation
Association: gene-gene perturbation associations by differential expression of gene A following perturbation of gene B
Measurement: gene expression by RNA-seq

Increased expression (254):
PGAM4, ASB17, ASB12, SLC30A2, ADH1B, FBLN7, BIRC3, BIRC7, YIPF7, GBP3, LCN12, ROPN1L, PLCH2, DNASE1L3, ADRB2, GLUD2, CELA3A, NDST4, PRODH2, GRXCR2, EPB42, PAX8, SLC22A13, OTOF, OTOS,
TTLL2, ATP1A4, GRP, RAB6D, ABCA4, GAD2, NR4A3, FGF6, OR51A4, RBP4, FXYD3, MYO16, PTGS2, ADAT3, S100A3, HBZ, ERVW-1, CRYGB, B3GNT8, MMP20, ATOH1, AVP, GMCL2, MEIOSIN, NXPH4,
LRRC71, CACNA1S, CKM, HPR, CHRD, TBX10, SNX20, VIT, TUBA3E, PTPRC, RHOXF2, KL, LOC124906892, HNF1A, OR10AG1, PLEK2, OOSP1, PTCHD3, NR0B1, CCR7, NPFF, HSPB6, C1orf162, NKX2-5, CAPN11,
FOXD1, APOBEC3H, SLC6A3, SLC5A8, CXCL13, SLC26A9, CAPN9, HEATR9, HTR5A, NANOS2, NANOS3, NAPSA, ADRB1, MAGIX, IL12RB1, DPF3, SYCP2, NDRG1, IMPG1, IL4I1, ZNF285, LURAP1L, ZACN, HCRTR1, KCNK3,
SLC6A12, MEFV, FIBIN, BAHCC1, ROBO4, CSP2, DAAM2-AS1, SMIM42, RGCC, ZCCHC12, ADAM7, GML, CAMK2A, CD8B2, CLIC5, HAMP, CERKL, MDFIC2, EHF, LOC124903372, AQP8, CPSF4L, POU1F1, CH25H, SLC31A2,
OR2C3, THSD8, KCNA5, ADCY4, PLA2G5, LOC107986837, GOLGA8H, RIIAD1, LY6G6C, CRTAM, RBBP8NL, ALDH3A1, LRRC25, C20orf144, ASTL, SIRPD, ITGA11, KCNV1, ZC3H12D, AGAP2, FAM240C, PRSS38, BCL2L15, APBB1IP, MRGPRX2,
PTCRA, GALNT15, ASAH2, LAMP3, VCAM1, H4C14, CARNS1, MAEL, FAM25G, PTGDR, MAGEA12, TMPRSS13, APOA1, NRGN, ICAM2, C5orf46, ZNF648, BANF2, STPG3, OR52P1, PADI6, PADI1, IER5L, ZWINT, CASS4,
G0S2, ALAS2, EDNRA, GNG8, PCDHGB2, KRT3, SPZ1, FNDC1, C20orf204, GPR50, FCN3, RORC, ZMYND10, CIDEA, EMC10, KCNH6, KCNJ11, MRPS18B, POLR3A, ENPP1, GLI4, CFAP107, SNX5, FBXO42, RASEF,
HSH2D, MARCKS, GMPPA, MAP4K5, MAN2C1, AP5M1, TRPC5, ACOT9, IFFO2, ZSCAN29, RIPOR3, POU5F2, PPP1R3C, TTLL9, XK, MFSD1, SULT1A2, KIZ, CA9, C11orf96, FGF23, KCNE1, WDR64, BUD31, HEATR5A,
H2AC14, FBXO25, ERLEC1, PPP1R3F, OR3A2, AEBP1, CYFIP1, TSBP1, PRDM11, KCNK6, ZNF638, P2RY14, MTARC1, SCYL1, STXBP5, ITGA5, USP39, CHUK, C22orf39, FIBP, SNORC, CYB5R1, SFT2D1, SLC5A6, UBE2I,
FXYD5, CSNK2A1, TMEM14A, DUSP12

Decreased expression (123):
NLRP7, PCDHGB1, TMEM132E, ARHGAP21, CC2D2B, OR2AG1, LYG2, GRK7, TMEM176B, WEE2, GUCY2D, TRAF3IP3, ADAM20, PPP1R36, TICAM1, PFKFB1, FGF16, BTBD19, BMP2, AOC3, YY2, ANKRD65, PABPC1L2B, RELN, CSAG3,
GIPR, PLN, AANAT, PNMA8B, TYR, GPRASP3, LIPT2-AS1, NOTCH2NLB, CALR3, PSMB1, GABRB2, CALCA, CCDC27, IAPP, OSCAR, RHBDL1, SLC6A2, SERPINI2, EGFL8, ARHGEF33, KDM6B, BAX, SLC25A29, LRRC27, AEN,
ARSD, HS2ST1, CENPVL3, NEK5, MPDU1, ALDH3A2, GRM7, KRCC1, ASAP1, DUSP18, PRR19, JOSD2, EGLN1, GPR87, PPFIBP1, CCDC9, NECAB3, RPS16, CEP70, CDC27, ACYP2, SMIM18, ARG2, TBC1D9, ZMAT2,
ENPP4, IFI35, MARCHF9, ABI3, KIF1C-AS1, USP35, RPL26, CHRNA3, UNC93B1, CYP3A7, TMEM139, APBB3, ZNF446, PODNL1, CD200R1L, CLRN1, FKBP4, BBS2, SAXO6, NAALADL2, FANCI, BBS9, RSL1D1, ROBO3, DNHD1,
S100A6, RPL18, CDC37L1, SLC67A2, VRK1, TGFBR3L, HPSE, SULT1C2, ASCC3, NAA16, EMG1, RPL5, SUSD4, RCN1, SYT1, SAMD12, RABGAP1, ZBTB43, PIK3R2, CIAO2A, TADA2B, FRAS1, RPS5
